# GSE202434,GSE202438 8 V 1 TALAZOPARIB HUMAN

Organism: Homo sapiens
Source: Enrichr library RummaGEO DrugPerturbations 2025
Set type: genes differentially expressed after treatment with a drug or compound
Resource: https://rummageo.com/

Up-regulated or higher (1783):
ATP11B, PA2G4, STMN1, SENP1, MCM3, AP2B1, FOXL2, RASAL2, ASRGL1, ECH1, SPAG5, ZNF26, BRD2, SGCE, TESMIN, BFSP1, TMEM44, POGLUT1, TRIM66, TRIM37, FBXO5, HNRNPL, FAIM, ZNF860, CDH15,
XXYLT1, USP48, ZNF711, SLC29A4, RBM11, CHST14, FIG4, CDC42BPB, ZNF514, ANAPC13, TMEM220, SOWAHC, TMEM41B, UBXN2B, PPP1R14A, PPIP5K1, UBE2E1, SMIM3, ZNF740, CDK7, OSBPL10, TRIO, SEC22A, ZBTB24, NGRN,
IGSF3, MOCS1, AK4, TSPAN5, PRSS23, GRIN2A, SRSF7, SLC30A1, C1QTNF1, SMARCC2, KLHL4, KLF10, MSRB3, SLC39A10, PTPN3, UPF3B, TUBB6, ATP2A3, SH3YL1, NEK10, JAM3, TBCB, ZNF462, STK39, ADORA1,
TMCC2, PDE10A, EDARADD, HEATR6, CCNE1, MDN1, PRKAA2, MLXIP, RNF24, POLE4, ENPP1, ZBED5, AGAP1, NFE2L3, FMNL3, ZBTB9, CBX5, VPS26C, NALCN, PLOD2, TNFRSF21, DUSP12, EHD4, ATG16L2, SARM1,
USP34, ALKBH5, UNC13B, GMNN, RAB5B, PPP3R1, CHMP2A, EPHA5, ATM, DAPK2, CUX2, ANO6, ASPNAT, IL6ST, COMP, SETD9, MOSPD1, NR2F2, ARL16, C1orf198, RNF213, LIFR, TFAP2A, MORF4L1, SLC6A8,
GATA5, FBXO44, PAF1, URI1, C6orf120, KPNB1, FAM199X, PGM2L1, KRR1, TLCD3A, RBPMS2, MYBL1, NPR2, LANCL2, DNMBP, CRYBG2, CFAP97, TAF9B, HNF4G, RPGRIP1L, EMB, SEMA4B, MAP3K20, CTPS1, CCT6A,
FAAP100, RAB6B, SERINC1, ZNF229, TLCD5, ESYT1, NIFK, EID2, LARP6, PIGF, TNFAIP3, CACHD1, WDR6, BMERB1, CDAN1, SMIM10, FAM81A, SOCS4, RPL41, HMG20A, TSPYL5, NFE2L1, FUNDC2, PLEKHA5, MSANTD3,
FBXO45, BAIAP2, TMEM184A, MMP2, FARP1, BMP5, CUL7, GPRC5C, FBXO32, SLC30A4, PPT1, KCNQ5, CD109, FAM168B, STARD9, TMEM106B, ICOSLG, CIP2A, POLR2A, HACD2, CAND1, UGP2, ARMC8, SH3KBP1, ZBTB46,
RPL39L, SLPI, DTX3, ENPP4, ADM, LPAR2, ARIH1, SEMA4C, MUC1, CGAS, EIF2AK1, IFFO2, ITGB5, TUBA1A, DPY30, C6orf89, IL6R, TBCEL, SIRT7, LPCAT2, SMPD2, MLLT11, GALP, TIPE3, ZNF608,
PNMA1, APLP1, METAP1, SOX17, MAT2A, MKI67, HIF1AN, ZNF507, SMAD2, BAG2, SLC39A7, ARHGEF6, HAP1, SIPA1L1, RPL7L1, CIPC, HTATSF1, SLC4A8, CDC40, DYNLT1, HOXC9, GAD1, DUT, LRP11, UBE2D4,
SLBP, ITPR3, NCBP2, USP22, HIP1, FRMD3, ELOVL5, ERBIN, POC5, TULP4, AAMDC, CX3CL1, MRM2, PRPF40B, ADAMTS15, CCDC92, ZNF587, JADE3, EPS8L2, RBM24, ITPRID2, ASCC1, TMEM248, VPS41, LOC102724560,
ARSI, TMEM181, SMIM13, NFYA, INHBB, ZNF780A, IL13RA1, HMGB2, FGFR1OP2, GLCE, ZNF571, KPNA5, IL17REL, BMF, CEP70, SLC7A10, EID1, KIF13A, NINL, IMMT, WDR75, MPPE1, EIF4G2, CALM2, ZNF418,
KRT18, CLTA, TAOK1, IGF1R, STAMBP, RRP36, SPSB1, NEMP1, LIMS1, GJB2, LXN, CEBPG, ERC1, EML4, KDM1B, KCNB1, HSF2, SLC22A17, MMD, SEPTIN10, TIAM1, LRP5, PITPNC1, TOMM6, SELENOS,
UNC119, NPTX1, USP42, ZNF281, TPBG, INTS2, SHLD2, TBC1D7, CFL2, MACROH2A2, ACTR3, TJP1, CTDP1, DLX6, PARD6B, C2CD2, UACA, ARL6IP6, SOCS3, BMP6, GDI1, TM4SF1, SAMD4B, NIPSNAP2, LONRF2,
PKN2, PIAS1, BLVRA, PCNX4, SNRPC, TRA2B, MMP7, SEC31B, SLC16A3, JMJD6, POTEE, POLGARF, ERRFI1, KCTD2, EIF4A3, CSF1, NID1, PRKG2, CYP26C1, PABIR2, LRFN1, CALM3, VAX1, ZNF558, SMAP1,
NFKB1, CACNA1G, CCN5, ABCC4, FANCI, ICAM1, POLI, PCGF1, HMOX1, PARP6, EIF3B, PPFIA1, ZMAT3, NME4, H6PD, TUBB2B, MARCHF8, STK40, DCTN2, PDCD2, PDE5A, RBBP4, MLH3, ZNF410, HMGB3,
RNASE1, ZNF347, DNAJB11, TRPV1, SMAD4, DGAT2, TMEM14B, SOBP, ARPC3, EEF1A1, SUMO2, DYRK1A, GAB3, TRO, TPST1, FBXO36, HOXB6, MTMR10, GSTO2, RAB9B, KIF20B, STC2, SERPINE1, MTMR1, RHOBTB3,
LRRC1, ILF3, EGFR, SRF, TNNT1, MCAM, TXNL4A, TDRP, KLHL41, SOCS6, TXNDC5, RIPOR3, SNX10, ANP32A, SUPT3H, DNAJB6, PTPRJ, RASGRF2, ZNF101, RASSF3, JPT2, GOLGA8A, STAMBPL1, OLFML2A, CA8,
CCDC74B, CCNJL, STBD1, NETO2, KAT7, CSGALNACT2, YWHAQ, ARF6, GABBR1, DIMT1, MICAL1, SYTL2, ZDHHC14, DCBLD1, BAZ2A, TRPC1, LMTK2, SLC12A7, QPRT, SUPT5H, PRIM2, PREX1, GLIS1, HIPK2, NXPE3,
CCNL1, CHFR, RBP7, TMCC1, TET3, EDRF1, ZNF548, RING1, MREG, AXL, DAZAP2, USP7, PHLDA1, CTXN1, NT5DC3, CD59, IL31RA, ZNF670, QTRT2, VGF, DBI, TMEM254, BCL2L11, STX3, TMLHE,
HECTD4, EOMES, IGFBPL1, CHSY1, ZNF546, ANAPC7, UBAP2, CPNE7, ZIM3, DNM1, GPRIN1, DIABLO, ARID1A, GNE, MAP1B, COXFA4L3, HOXC11, PCLAF, POPDC3, CCNL2, VEZT, CTBP2, TOPBP1, CTTN, RPS26,
ZNF607, PTPN4, BCORL1, TRIM27, TPGS1, ZWILCH, MARS1, KANSL2, PPP2R5D, NFKBIB, CORO1C, CDK5RAP3, ATP2A2, COIL, PPM1B, STAC, KCTD7, ZDHHC17, MRPL41, RGS20, SEC14L1, GSTT1, SLC10A4, SPATS2L, BRSK1,
FANK1, CCN2, HMCES, OPN3, LRIF1, PRG2, TOMM5, VMP1, PLEKHG4, TBC1D22B, DTNB, DHCR24, ABCA3, MBOAT1, TIAL1, ECHDC3, HERC2, ERO1B, SLC4A7, SYNGR2, TMEM51, CYS1, CNIH2, L1CAM, QTGAL,
NDUFB4, AVL9, B4GALNT1, WWTR1, PNO1, ZC3H12B, CACNA1H, JAK1, FRMD5, BANK1, ANKRD52, PDCD5, EPS8L1, NRARP, TSPAN13, KSR1, ARL4C, TMEM14A, MB, KNTC1, DNAH5, ADPRH, LRFN5, TMC6, TRPV2,
LMAN2L, DENND5A, FERMT2, MAP4K3, SYT9, RHOF, ARHGAP11A, TMEM64, ZNF107, PCNX2, TENT5C, PABPN1, MIER3, PCDHB11, F2RL2, KNOP1, MEX3D, HSBP1L1, ZNF850, NIT2, PEPD, ZNF106, MTG1, NAA25, ZNF621,
SLC35F6, CRTC3, ANXA2, LIF, PRDM16, VILL, HDAC2, CD99L2, RYK, FZD7, SDF2, CD2AP, SYCP2, DNAJC14, ADNP2, PHTF2, U2AF2, PHC1, C14orf132, MLF1, CLVS2, PHRF1, HYLS1, TRAFD1, TTC9B,
ERV3-1, CCNYL1, TSEN54, IRF2BPL, TAFAZZIN, CMC4, GNA12, UBTD2, MIOS, CCT4, EFHD1, SPINT2, MTA3, HAPSTR1, KIFC1, ACVR1B, LSG1, TP53I11, HUS1, ZNF146, COMMD1, MUSK, MCM4, SLC26A2, FANCG,
SULT4A1, ARID2, WDR1, GJA3, RAD17, ALS2, BAZ1B, TUBB3, ANGPTL4, ZNF207, SSH3, MAPRE3, UBE2R2, PSMC4, TAF15, BLMH, LMTK1, PRR13, EDN1, DISP1, PGAM5, CACNA1D, ZNF609, ROBO1, GALNT2,
POLR2H, CENPO, LIPG, FNDC3B, SYDE2, CDK2, ZNF71, MAP3K4, NXPH2, FGD6, MARVELD2, PITRM1, CTSV, ZNF254, KLHL5, CNKSR1, SDC4, SMAD7, IL27RA, TGOLN2, ZNF439, DBR1, MYPN, C17orf75, SARS2,
GRK3, THBS3, PRPS1L1, SLX4, OGFRL1, GABRA4, CLDN10, ABCF1, CD44, CHEK2, ELOVL2, TRAF1, EML1, RNF181, WDR27, BEND6, ULK1, CTDSPL2, ERMP1, SPDL1, FAM169A, STK11, CHEK1, FHL2, CAPN12,
UBE2O, FOXK1, PANX1, PTRHD1, ABLIM1, ARHGAP42, CASP3, SLC29A1, TMSB15C, ZNF329, PPL, CREBZF, FBXL16, DRC8, PCDHGA5, MCOLN2, AKIRIN1, GINS1, SHTN1, TBC1D12, LAGE3, CRY1, BUB3, PCBP2, SPPL2A,
SYNM, TXNRD3, CLIC1, HOXB8, RAN, SNX17, ARHGAP26, ZNF641, DDIAS, TAF11, MYLK, ATXN1, PCYT1A, CDC42BPG, PTMS, VASN, PLP1, TYMS, LATS1, NCEH1, ULK3, GCA, KCNIP3, TAF8, CNKSR3,
ECEL1, BUD13, PTK7, DNAJC15, ZNF780B, NIPA1, TMEM156, FA2H, PLAU, HMGA2, HS2ST1, RTL8B, ZNF570, BIRC3, MICAL2, CRYBG1, SLC60A2, BIRC2, POLR1A, E2F3, CNNM4, PTBP3, EFNB3, SH3PXD2B, RNF103-CHMP3,
SNX14, KPNA4, PPARG, KHDRBS3, TMEM62, TP53I3, VCF1, TANC2, MYSM1, MYADM, MAP3K14, NCAPH, CHST10, CMTM4, ADGRA3, ACSS1, EPB41L5, ASB1, WWC1, H3-3B, FIGN, MEIS3, GOPC, R3HDM1, ABHD5,
SLC30A6, POLR2I, ZNF331, SDHAF4, UGDH, FLCN, PERP, FAM168A, VWA1, CSNK1D, ABCB9, ZNF236, RASEF, HES2, BPGM, TPD52, ZDHHC13, ALG6, RBPMS, SUSD3, NEU3, TBC1D3G, KRT80, PLBD2, DZIP3,
MYH10, CP, PMEPA1, RMP64, AFAP1, RASL11A, CLASP1, PPP6R3, ELL2, SLC15A4, RPF2, TUT4, GNG5, PWWP3A, TNFRSF1B, NXN, USP12, WWC2, FBXW11, AFDN, ZCCHC2, SEL1L, RIPPLY2, YPEL5, ADRA1B,
BAIAP2L1, NUDT2, HOXB5, VOPP1, IAH1, PXDN, ANPEP, ZNF215, NCK2, F8A1, ECHDC1, ZNF697, TIAM2, SUSD5, SLC35A5, MSL2, B3GNT5, BEX3, RNLS, USP3, RAB31, DPY19L1, RNF38, COX7A2L, PHKA1,
KPNA1, RANBP2, GLRB, ARHGAP17, CHMP6, RET, TGFB3, CHRNA5, ZNF181, GJB6, LGALS3, CARD18, RNF141, SHH, NRP1, KMT5B, MSH2, RAB3IP, CALCOCO2, POLA2, SEMA3C, GABRB1, DCLK2, TNS3, MTHFD1L,
BTBD3, NFKB2, PHLDA2, PAK4, CEP131, IQGAP1, DHCR7, MCTP1, TTLL6, CDC42EP1, HECW2, SMURF1, SSPN, PGBD1, DMPK, YBX2, OSTM1, MXRA8, ARHGAP19, MAP2K3, ZNF584, PDK2, DNAJC9, NT5DC1, RAP1GAP2,
CERS4, CHST2, PCSK1N, KRT10, AXIN1, CNPY3, MIDEAS, H2AZ1, AFAP1L2, HOXB2, BLTP2, XKR8, ZNF853, PDE4A, WDR41, ZNF235, GOLGA6L9, ANTXR1, PLEKHG4B, MAP3K1, AHR, ZNF813, SDC2, SNAP91, TMPRSS4,
DKC1, RAI1, NOP56, ZNF365, SOCS2, UXS1, PSMD2, GPRC5A, RGPD6, KATNA1, WEE1, KLHL14, GPRASP1, RASL12, PRKAG2, PEAK1, IDH2, DYRK4, EPHB2, UPP1, DMXL2, ANKRD40, ADAM17, ADA, COPRS,
ABR, BLOC1S6, SSX2IP, RHOB, SPAG9, EPB41L2, NT5C, FBXO17, FGD4, TEAD1, GCFC2, TRPA1, SLC9A7, PRKD2, CAPNS1, NDST2, PAWR, MAZ, ZNF239, ATP2C1, SS18, ZFAND3, PYCARD, CTAGE8, ITGAM,
ANTXR2, HOXB9, EEIG1, DDX23, FHIP2A, TNFAIP2, VMA21, PAPLN, ADGRG1, CACNG4, SYNE2, TGFBI, FOXK2, ERVK3-1, ASNS, MYEF2, TIGAR, RDX, PHF21B, CTBS, SLC25A21, TRAM2, CDC6, PKP4, UBE2E2,
UBE3A, RFFL, ZNF117, OST4, SUZ12, KIF3C, MYO6, OR2A7, WDR76, PRC1, GRHL2, EID2B, CDH2, TYW1, PLXND1, RTKN, CCDC191, UBAP1, ACTL6A, SPRING1, FYTTD1, TADA3, POLDIP2, CD83, CD164,
CPA4, S100A6, RYR1, MRC2, LONP1, SMAD3, FBXO25, RNF135, HAPLN3, ASIC2, VPS37B, HOXB3, IRAK3, TRIM59, DNA2, EPDR1, LYST, RELB, LGALS8, USF2, ELFN1, FOXC2, MED13L, AMN1, CEP83,
CD24, PF4V1, TCEAL1, CBX1, ATF7, XIAP, SOX4, NDUFAF8, EPB41L4B, DRD1, FAM120B, ASXL1, CENPVL3, ITGAV, ZBTB38, STAT5B, ACHE, FAM184A, ITGB1, SVIP, GPATCH1, FBXO2, PPP2R2C, GPATCH2L, HNRNPA0,
KLHL27, HMGCR, KMT2A, RIPK1, TUFT1, P3H2, VPS33A, FAABTP, NUFIP2, HSD17B14, TMEM185B, UBE2Z, PPCDC, DYRK1B, CIB2, MEST, ULK2, ZNF761, DKK1, RPL38, PBX3, MAPK11, GNB4, OIP5, EIF3J,
F12, IL17RB, UTP18, XPO5, ZNF84, ATP13A3, RFC4, ANKLE2, SVIL, CENPX, CLDN4, MTHFD2, SLC66A3, NRBP1, BUB1, ELMOD1, ARHGEF25, GSTM3, ZNF322, PLEKHO2, ZNF43, MALL, OSBPL1A, GLO1, SPOCK1,
OOEP, SGPL1, EPHA7, NAV1, SOD2, NUS1, HMGN1, RNF216, SFTPA2, CHDH, SNURF, UQCRFS1, PEX7, STAT5A, CCL2, DRC10, DDIT4, FLOT1, TAF9, PEG10, MEA1, SBNO1, IGF2BP2, ZNF217, DCTD,
PPP1R11, SNRPA1, STK38, BAHCC1, THSD4, STOX2, TNNC1, CDV3, ASAP2, C19orf12, SMIM14, SRGAP1, MICU3, PTP4A3, TMEM41A, TSPYL1, PGM1, ERO1A, INTS4, COL26A1, SIRT5, TLCD1, ACOX1, CIMAP3, MELK,
SSTR2, TLE3, OCRL, TBX3, ZNF544, ARNT2, BTNL9, CASC3, CYP1B1, SERINC5, LPIN1, CGN, SNRPN, MMP16, MCM9, NFATC1, HOXB7, CACNG8, TBPL1, SUPT6H, RNF146, TMEM63B, MRTFB, RSPO1, TACC2,
SOS1, COMMD2, SNF8, PABPC1, LMX1B, ANKRD13A, SIN3A, WTAP, KL, WASF1, TIMELESS, GNPTAB, ANKRD44, MSI2, LRCH3, PRKCD, MTNAP1, ANKRD13B, HPS3, CCDC150, MFN1, VWDE, CXCL1, MB21D2, RESF1,
TAF4B, MAD2L1BP, NFKBIA, TPM1, MICALL2, TIMM50, HOXD3, SLC25A43, CYB5R2, P3H4, TRIM24, HOXC10, PLCXD1, STEAP3, KRT19, STK26, ZDHHC4, SLC25A23, ZNF664, USP43, ELOA, WSB2, WTIP, DBNDD1, MICB,
SLC45A1, ZNF569, SPTBN1, ILF2, POLR2D, PRSS16, PGGHG, RPS17, ARF3, ERMARD, FIZ1, CCT2, INTS15, ZUP1, CACNG6, MTO1, TRAF3, FADS2, PIM2, SUGP2, ATXN7L3B, PTPN21, NUP153, NPLOC4, UNG,
POLR1E, SNX9, SCD, ADIPOR2, SEMA4F, RAMAC, IGF2BP1, PSMD13, SCYL2, FNBP1, CLSTN1, FAM161A, TICRR, SRSF3, RHNO1, NR2F6, TTL, RAB3GAP1, EEF1A2, SPOP, NAT14, GTF2H5, GRB2, RPA3, NABP1,
ZFP36, DCUN1D1, LRRC8B, IL11RA, SLC41A2, STAT3, DYNC1H1, SIRT2, CERS6, NFKBIE, TTLL7, DDX43, YKT6, ZBTB44, PIGO, FAM219A, SENP6, SYBU, SOX9, TSEN34, MCM6, ATF5, RPS6KA1, WDCP, RTKN2,
AKAP1, SLC35F2, VEZF1, UBA2, UBASH3B, KIAA1549, TRMT11, TCF12, GARRE1, JUND, GAS2L3, LEMD2, SRSF2, CXCL8, PTPRK, CSRP2, CXADR, BUB1B, FAM228B, TRNP1, NPEPPS, FKBP1B, TP53BP2, MRPS34, TSC22D2,
KCTD14, FOXL2NB, ZSWIM5, MAN2A2, COX17, MYO1E, ZNF518B, TNFRSF11A, SCUBE3, GCNT2, OAZ2, DVL3, VRK2, TBX1, ID2, RCAN3, GLIPR1, DIP2B, ACD, HOXB4, TARDBP, FAM219B, AKAP13, SNUPN, TBK1,
ERLIN1, CEND1, POLR1D, TCEAL6, PIGX, TBC1D8, FMNL1, TRIM6-TRIM34, EEPD1, SYNGAP1, NLN, ILK, RHPN2, ZNF304, ARHGEF39, RTN4, STXBP5, ARRB1, SDK1, HSP90AB1, YEATS2, CSRNP2, ZNF202, GLCCI1, TP53TG3F,
GNAO1, ZDHHC23, ANKRD27, RERE, AAGAB, CCZ1B, SAMD4A, NECAB1, GXYLT1, SF3B6, ZKSCAN8, SEMA3A, VPS8, C8orf88, WDR44, PLAGL2, DTNBP1, ALYREF, EIF5, BICRAL, THY1, TUB, GALNT15, TNFSF12, GK5,
SCN8A, CDK19, WIPF2, CRIM1, CDH18, GOLGA8B, NUP98, CTC1, UBE2G1, SSH1, LSM2, FAM241B, CHRNB1, ABHD15, PIGS, AHCYL1, IFT27, CADPS2, TAF10, LENG8, NAA30, ZNF121, AGO2, TSPAN18, DHFR,
DPY19L3, HOXC6, ADAM22, ZNF726, HAUS8, ATP6V0A1, EFNA1, DIRAS1, TENT5B, ALKBH8, HMGN4, CYFIP1, CNOT3, GTF3C6, NABP2, PVR, MAP7D3, TMEM9B, DOCK1, RASD2, FBXO22, YAP1, ZNHIT6, MED13, E2F6,
PPIL1, RRM2, TUBGCP5, TUBB2A, NPTXR, SLFN13, BHLHE41, ZNF525, LRRC28, ZNF768, KIF21A, RAP1B, GTF2IRD1, MOB1A, CCDC88A, TBC1D3L, ZBTB5, DENND5B, ZNF708, PM20D1, ZFAND4, PRKAB1, MSL1, ZNF680, KIAA1586,
KRT15, DOK7, ZNF665, TUBD1, ARHGEF28, DDAH2, ITIH3, MED29, PSMB1, TMPRSS2, KRT86, RNF128, SORL1, VPS35L, CORO6, TRIM16, UBA5, GDAP1, LANCL1, HOXC8, SIPA1L2, NME2, RACGAP1, JPT1, PCDHA12,
MAP3K2, GOLM1, NAA50, AKTIP, LAYN, ZXDC, RBFA, DSCAM, METAP2, ZNF426, SNX3, ARHGAP24, ATG5, TBX15, TMEM18, SMYD5, GPRIN2, NR5A2, PSMD8, SPATA6, LMNB1, MUC16, CANT1, SH2B3, ZKSCAN2,
ADGRG6, GALNT11, PADI2, CCDC107, ARPP19, H3C7, PON2, CDKN2AIP, PBX2, PALS1, MOGAT2, CHRFAM7A, MVK, BAHD1, FBXO27, ABCC3, CDCP1, LRIG3, DHX32, CNDP2, CNBP, F2RL1, DAND5, EXOC7, NKAIN2,
ATP8B3, PTX3, ANXA4, MUC12, SCO2, UBE2S, KCTD20, LSR, MSH6, ENAH, GCN1, RGPD1, ITGA5, EIF3K, SH3BP4, ARHGEF3, PFN2, ATP9B, MATCAP2, KIF23, RFX7, AKT3, SLC35F5, PPP3CA, DYNLT2B,
SQOR, PICK1, KREMEN2, PSENEN, PSME4, ZNG1B, SEMA7A, CLASP2, RBM4, CBX3, VCL, CCDC57, MCOLN3, SPECC1, ZNF267, PCBP1, NUP107, MOCS2, GLI1, ZNF875, OTUB2, PDZD4, TFPI, SEPTIN9, CHST15,
TFDP2, ANAPC16, MAGED4, ZBTB42, SBF2, SPRED2, JCAD, KCNG3, ZNF550, CHRNA10, SPOCK2, CYP26B1, PDE8A, EPCAM, RAPH1, MBD4, CEP85, C2orf76, VAMP8, CSGALNACT1, ERG28, WBP1L, PDCD2L, EGFLAM, EGR1,
SERF2, APH1B, ATRN, TRIM65, WDHD1, MAP3K10, TCF7L2, NF2, DNAJB1, KLHL18, KCMF1, DOP1B, UBP1, ACOT13, RPP21, CCDC125, ALMS1, ARMC9, KCTD11, PSMD11, BYSL, PPM1H, MTRFR, WDR45B, OCLN,
HUWE1, LINS1, PIP4K2C, PARP8, RIMKLA, SGIP1, DACT2, C2CD3, IGF2R, CHPT1, HOMER2, EIF4G1, GSE1, UBQLN2, SNRNP200, TCF7, B3GNT6, TMT1B, ZNF879, CRABP2, GAA, TTC31, NOTCH2, NT5C3B, PDE7A,
DYNLL2, GPBP1, POLH, RAB7A, LSM14A, HNRNPF, CCNDBP1, TP53BP1

Down-regulated or lower (587):
ABHD17C, ABI3, ABI3BP, ACO2, ACOT8, ACSL3, ACSL5, ADAMTS1, ADAT1, ADIPOR1, ADRB2, AFAP1L1, AGMO, AGPAT5, AKR1B1, AKR1C3, ALCAM, ALDH1A3, ALDH2, ALDH7A1, ALOX15B, AMACR, AMIGO2, AMOTL1, ANKH,
ANKRD33B, ANKRD54, ANO1, ANXA1, ANXA8L1, AOPEP, AP1S2, AP3M2, APOBEC3C, APOBEC3G, APOL1, APOL2, APOL3, AQP3, ARFGEF2, ARG2, ARHGAP18, ARL4D, ARL8A, ARPC2, ARPC5, ASAH1, ASS1, ATF4, ATL1,
ATP5F1E, ATP5IF1, ATP5MC3, ATP5PB, ATP6AP2, ATP6V0B, ATP6V1E1, ATP6V1F, ATP6V1G1, ATP8B2, ATP9A, AURKA, B4GALT5, BAMBI, BCAR3, BCL2L13, BDNF, BET1, BIN3, BIVM, BLCAP, BMP2, BMX, BNIP3L, BRK1,
C1GALT1C1, C1R, C8orf33, CACNB4, CALD1, CAPN2, CARD6, CASP10, CAVIN2, CBR1, CBR4, CC2D2A, CCDC69, CCL5, CCNH, CCRL2, CD9, CD99, CDC123, CDCA7L, CDH11, CDH6, CDK5RAP1, CEACAM1, CEBPB,
CERK, CES2, CFAP68, CFH, CFLAR, CHCHD3, CHMP4B, CHMP7, CIBAR1, CLDN1, CLEC1B, CMPK2, CNIH3, CNIH4, CNN3, CNOT7, CNST, COG3, COL12A1, COPS8, COX7B, CPNE1, CREG1, CROT, CRTAP,
CTNNB1, CTSA, CTSC, CTSL, CXCR4, CXorf38, CYBRD1, CYP4F11, DAAM1, DAB2, DBNDD2, DBT, DCTN6, DHRS3, DIDO1, DKK3, DLST, DNAJA2, DPCD, DPYSL3, DRAM1, DUSP6, ECM2, EFNA5, EHD3,
EIF2D, EIF2S2, EIF3D, EIF3E, EIF3L, ELP3, EMC8, EMP1, EPB41L1, ERAP2, EREG, ESD, ESM1, ETV5, EXOC6B, EXTL3, FAM107B, FAM120A, FAM50B, FBXO7, FBXW2, FDPS, FERMT1, FKBP11, FKTN,
FLII, FN1, FOXC1, FOXO1, FOXQ1, FSTL1, FXYD5, FYN, FZD1, FZD4, GAB2, GABARAPL1, GABARAPL2, GATA6, GBP1, GBP2, GBP4, GFPT2, GIMAP4, GIMAP7, GINS3, GJA1, GJB3, GLE1, GMPR,
GNAQ, GNAS, GNG11, GOLGA7, GOT2, GPAT4, GPR161, GPRC5B, GRB10, GSR, GSTO1, H4C15, HAS3, HEBP1, HERC3, HERC5, HERPUD1, HINT1, HLA-B, HOXA11, HS3ST1, HSCB, HSD17B2, HSD17B4, HSDL2,
HTR1F, HTRA1, HYCC2, IDH1, IFIH1, IFIT1, IFIT2, IFIT5, IGF2, IGFBP2, IKBKB, IL13RA2, IMPDH2, INPP1, INTS10, IRAK2, ISCA1, ITGBL1, ITM2B, JAG1, JPH2, KANTR, KARS1, KAT6A, KCNJ2,
KCNN3, KCTD12, KCTD9, KDELR3, KDSR, KIAA1191, KIAA1217, KITLG, KLF4, KYAT1, LAMA4, LAMC1, LAMC2, LAMP1, LAP3, LGR4, LITAF, LMO2, LMO4, LMO7, LOXL4, LPAR1, LRRC8A, LTAP1, LUZP1,
LYPD2, LYZ, MAGEA12, MAK16, MANF, MANSC1, MAP4K4, MARCKS, MAST4, MBOAT2, MDK, METAP2, MGLL, MGST1, MGST2, MID1IP1, MIMS2, MINDY4, MIPEP, MLKL, MMRN1, MMRN2, MOSPD2, MPC1, MPP3,
MPZL1, MRPL40, MRPL9, MRPS30, MRRF, MT1E, MT1X, MTAP, MTBP, MTSS1, MTURN, NAAA, NAGA, NBR1, NDE1, NDRG1, NDRG3, NDUFA12, NDUFA6, NFATC2IP, NHSL2, NIPAL1, NIPAL3, NKIRAS2, NLRC5,
NMNAT2, NQO1, NRG1, OAF, OAS1, OAS2, OAS3, OCIAD2, ODR4, OSBPL3, OSER1, OSTF1, OXA1L, PALLD, PALM2AKAP2, PARP12, PARP9, PARVA, PCM1, PDE4D, PDE9A, PDGFA, PDHA1, PDK3, PDLIM5,
PEDS1, PEX26, PFKFB2, PHETA2, PHF11, PHLDB2, PHLDB3, PI4K2A, PIK3IP1, PIR, PJA1, PKP1, PLAA, PLBD1, PLCG2, PLEK2, PLEKHA4, PLIN2, PLPP5, PLTP, PLXNA2, PMP22, PNKD, PODXL, POLA1,
POLE3, POLG2, POMK, PPM1F, PPP2CB, PPP2R2A, PPY, PRDX2, PRDX4, PRKCH, PRNP, PROCR, PRPF38B, PRPS2, PRRG1, PRSS3, PRTFDC1, PRXL2A, PSD3, PSMA5, PSMD5, PSMD7, PSME3IP1, PTGIS, PTGR1,
PTHLH, PTPN1, PTPN13, PTPRE, PTPRG, PTPRU, PYGL, RAB13, RAB14, RAB27B, RAB29, RAB5IF, RAI14, RANBP1, RANBP6, RAPGEF4, RBBP7, RBFOX2, RBL1, RBM47, RDH10, RFC3, RGS2, RGS4, RHOBTB1,
RIGI, RIN2, RIPK2, RNASEK, RND3, RNF170, RNF19B, RORA, RPL11, RPL14, RPL15, RPL23, RPL5, RPL9, RPS13, RPS23, RPS25, RPS27, RPS29, RPS4X, RPS6, RPS8, RSPO2, RTCB, RTF2,
S1PR3, SACK1D, SAMD9L, SAMHD1, SAP18, SAR1B, SARAF, SARS1, SCNN1A, SDCBP, SEC61B, SEL1L3, SEMA5A, SERPINB8, SESTD1, SF3A3, SFXN3, SH2D4A, SH3PXD2A, SHC3, SHROOM3, SIX1, SLAMF9, SLC10A6, SLC16A1,
SLC20A1, SLC25A30, SLC2A1, SLC31A1, SLC36A1, SLC38A6, SLC47A1, SLC6A6, SLC71A2, SLC7A11, SLFN5, SMARCA2, SMARCA4, SMG7, SMIM29, SNAI2, SNAP29, SNN, SORT1, SOX13, SP100, SPATA13, SPOCK3, SPRY2, SPRYD3,
SPTSSB, STAT1, STAU1, STN1, STX16, STX6, SUCLA2, SULF2, SURF4, SYNE1, TAGLN2, TENT5A, TFAP2C, TFPI2, THRA, THSD1, TIMP2, TM2D1, TM2D2, TMBIM1, TMCC3, TMED10, TMEM106C, TMEM183A, TMEM40,
TMEM59, TMPRSS11A, TMPRSS3, TNFRSF10B, TNFRSF11B, TNFSF10, TNFSF18, TOB1, TOMM22, TOMM40L, TPD52L1, TPD52L2, TPRG1L, TPTE, TRIM35, TRIM7, TRPC4AP, TRPV4, TSC22D1, TSPAN1, TSPAN2, TSPAN6, TSPAN8, TTC28, TTC9,
TUBA4A, TXN2, TXNIP, UBE2C, UBE2L6, UBXN8, UFD1, UGT1A10, UNC13A, UPF3A, UQCC1, USP18, UTP4, VAMP3, VAMP5, VCAN, VDAC3, VPS4A, VPS72, VTA1, XAF1, XPO7, YARS1, YBX3, YOD1,
ZC3HAV1, ZDHHC3, ZEB1, ZFP37, ZFP64, ZFYVE21, ZMYND8, ZNF185, ZNF488, ZNF502, ZNF703, ZNFX1

Study: GSE202434, GSE202438
